Organism: Homo sapiens
Source: Harmonizome dataset LINCS L1000 CMAP Signatures of Differentially Expressed Genes for Small Molecules
Set type: small molecule perturbation
Association: gene-small molecule associations by differential expression of gene following small molecule perturbation
Measurement: gene expression by L1000 assay

Increased expression (32):
- PHLDA2 (pleckstrin homology like domain family A member 2)
- MAP7 (microtubule associated protein 7)
- GBP1 (guanylate binding protein 1)
- CLU (clusterin)
- KLF5 (KLF transcription factor 5)
- TPD52 (tumor protein D52)
- UTP14A (UTP14A small subunit processome component)
- HIF1A (hypoxia inducible factor 1 subunit alpha)
- DEPTOR (DEP domain containing MTOR interacting protein)
- NLRP2 (NLR family pyrin domain containing 2)
- TRIB1 (tribbles pseudokinase 1)
- 1060P11.3
- ENC1 (ectodermal-neural cortex 1)
- CEP57 (centrosomal protein 57)
- RRS1 (regulator of ribosome synthesis 1)
- CPB1 (carboxypeptidase B1)
- TSEN2 (tRNA splicing endonuclease subunit 2)
- CXCL5 (C-X-C motif chemokine ligand 5)
- SLC1A1 (solute carrier family 1 member 1)
- G3BP1 (G3BP stress granule assembly factor 1)
- TAF1D (TATA-box binding protein associated factor, RNA polymerase I subunit D)
- CHEK1 (checkpoint kinase 1)
- S100A2 (S100 calcium binding protein A2)
- CYCS (cytochrome c, somatic)
- PPA1 (inorganic pyrophosphatase 1)
- HSD11B1 (hydroxysteroid 11-beta dehydrogenase 1)
- MKNK1 (MAPK interacting serine/threonine kinase 1)
- SRSF6 (serine and arginine rich splicing factor 6)
- MRPS30 (mitochondrial ribosomal protein S30)
- NKX3-1 (NK3 homeobox 1)
- G0S2 (G0/G1 switch 2)
- CTH (cystathionine gamma-lyase)

Decreased expression (46):
TRIL, SCGB1D2, LPAR6, FZD10, HSPA1A, A2M, CDH5, SCD, TYROBP, SAMSN1, LAPTM5, RGS1, MGP, FKBP1B, AZGP1, GNAS, PALMD, UCHL1, AKR1C2, PGAP3, MARCKSL1, DLC1, RGCC, EMP2, NEFL,
NFIB, PEG10, CD36, CXCL14, SCGB2A2, LYZ, UCP2, CRABP1, CCN2, PDIA3, CD93, GATM, PLXDC1, PLIN2, MFAP5, TRD, RPS6KA2, CRABP2, RGS5, FABP4, LMO2

Gene list: BRD-K01976263_Emetine Dihydrochloride Hydrate (74)_SW620_6.0_h_0.63_um
